LJP006 MCF10A 24H-HG-5-88-01-3.33
Homo sapiens, Enrichr library LINCS L1000 Chem Pert

Set type: genes differentially expressed after treatment with a drug or compound
Resource: https://clue.io/

Up-regulated or higher (102):
- ABCC3 (ATP binding cassette subfamily C member 3)
- ADAM28 (ADAM metallopeptidase domain 28)
- ADAMTS1 (ADAM metallopeptidase with thrombospondin type 1 motif 1)
- ADGRG1 (adhesion G protein-coupled receptor G1)
- ADH1B (alcohol dehydrogenase 1B (class I), beta polypeptide)
- ADIRF (adipogenesis regulatory factor)
- ADM (adrenomedullin)
- AHNAK2 (AHNAK nucleoprotein 2)
- ALCAM (activated leukocyte cell adhesion molecule)
- ANXA4 (annexin A4)
- ATP9A (ATPase phospholipid transporting 9A)
- AUTS2 (activator of transcription and developmental regulator AUTS2)
- BID (BH3 interacting domain death agonist)
- BIK (BCL2 interacting killer)
- C3 (complement C3)
- CAMK2N1 (calcium/calmodulin dependent protein kinase II inhibitor 1)
- CAPN1 (calpain 1)
- CD24 (CD24 molecule)
- CD9 (CD9 molecule)
- CDH3 (cadherin 3)
- CFB (complement factor B)
- CLCA2 (chloride channel accessory 2)
- CLDN10 (claudin 10)
- CLDN7 (claudin 7)
- CLU (clusterin)
- COMT (catechol-O-methyltransferase)
- CPA3 (carboxypeptidase A3)
- CSTA (cystatin A)
- CXCL12 (C-X-C motif chemokine ligand 12)
- DEFB1 (defensin beta 1)
- DKK1 (dickkopf Wnt signaling pathway inhibitor 1)
- DSP (desmoplakin)
- DUSP1 (dual specificity phosphatase 1)
- ECM1 (extracellular matrix protein 1)
- EHF (ETS homologous factor)
- ELF3 (E74 like ETS transcription factor 3)
- EPS8L2 (EPS8 signaling adaptor L2)
- EZR (ezrin)
- F3 (coagulation factor III, tissue factor)
- FABP4 (fatty acid binding protein 4)
- FADS3 (fatty acid desaturase 3)
- FGFR4 (fibroblast growth factor receptor 4)
- FN1 (fibronectin 1)
- FTH1 (ferritin heavy chain 1)
- GLUL (glutamate-ammonia ligase)
- IGFBP6 (insulin like growth factor binding protein 6)
- IGHD (immunoglobulin heavy constant delta)
- IGL (immunoglobulin lambda locus)
- IGLL1 (immunoglobulin lambda like polypeptide 1)
- IL1B (interleukin 1 beta)
- JCHAIN (joining chain of multimeric IgA and IgM)
- KLK10 (kallikrein related peptidase 10)
- KRT19 (keratin 19)
- KRT6A (keratin 6A)
- KRT7 (keratin 7)
- KRT81 (keratin 81)
- KYNU (kynureninase)
- LAMA3 (laminin subunit alpha 3)
- LCN2 (lipocalin 2)
- LDOC1 (LDOC1 regulator of NFKB signaling)
- LSS (lanosterol synthase)
- LTBP1 (latent transforming growth factor beta binding protein 1)
- MET (MET proto-oncogene, receptor tyrosine kinase)
- MFAP5 (microfibril associated protein 5)
- MME (membrane metalloendopeptidase)
- MT1M (metallothionein 1M)
- MT1X (metallothionein 1X)
- MUC1 (mucin 1, cell surface associated)
- MVP (major vault protein)
- MYL9 (myosin light chain 9)
- OSBPL10 (oxysterol binding protein like 10)
- PDLIM1 (PDZ and LIM domain 1)
- PDZD2 (PDZ domain containing 2)
- PERP (p53 apoptosis effector related to PMP22)
- PLXNB2 (plexin B2)
- PON2 (paraoxonase 2)
- PPL (periplakin)
- PYCARD (PYD and CARD domain containing)
- RARRES1 (retinoic acid receptor responder 1)
- S100A14 (S100 calcium binding protein A14)
- S100A7 (S100 calcium binding protein A7)
- S100A8 (S100 calcium binding protein A8)
- S100A9 (S100 calcium binding protein A9)
- SCGB1A1 (secretoglobin family 1A member 1)
- SEMA3C (semaphorin 3C)
- SERPINB2 (serpin family B member 2)
- SLPI (secretory leukocyte peptidase inhibitor)
- SOX4 (SRY-box transcription factor 4)
- SPINT1 (serine peptidase inhibitor, Kunitz type 1)
- SPRR1B (small proline rich protein 1B)
- SYNE2 (spectrin repeat containing nuclear envelope protein 2)
- TACSTD2 (tumor associated calcium signal transducer 2)
- TAX1BP3 (Tax1 binding protein 3)
- TFAP2A (transcription factor AP-2 alpha)
- TFPI2 (tissue factor pathway inhibitor 2)
- TIMP2 (TIMP metallopeptidase inhibitor 2)
- TRPS1 (transcriptional repressor GATA binding 1)
- TSC22D1 (TSC22 domain family member 1)
- TSC22D3 (TSC22 domain family member 3)
- VPS51 (VPS51 subunit of GARP complex)
- WFDC2 (WAP four-disulfide core domain 2)
- ZFP36L2 (ZFP36 like 2 zinc finger CCCH-type)

Down-regulated or lower (35):
TMEM97, IGF2BP3, IKZF1, SRGN, LTF, CD320, PHGDH, ALDH1A2, LYRM1, ISOC1, LEF1, PDSS1, PTMA, DACH1, PSAT1, GINS2, GOLM1, CIAPIN1, PSMD10, TIPIN, PRIM1, CDR2, CENPN, CXCL14, NETO2,
DTL, GNPDA1, MMP12, CDC45, LYN, H4C3, MRPS16, PARP2, TSPAN8, TRMT5
